# HNRNPK

Organism: Homo sapiens
Source: CM4AI KOLF21J CRISPRi Gene Perturbation Atlas, Harmonizome

Up-regulated genes (251):
C5AR1, PPIH, KRT81, DYNLT2B, MSS51, LYPD1, PTPN7, SYT5, ERFE, DSN1, POPDC3, ANGPTL5, PLEKHA6, CTSO, RAPGEF3, NCOA4, SPATA16, USP27X, MUSTN1, FBXO27, CFAP157, ARHGAP45, BTNL2, ZNF785, MMP3,
CBLL1, RAG1, GARIN1A, TUBB4B, PCDHB6, SH2D1B, P2RX1, MAIP1, IL6, PADI1, C11orf42, BAHCC1, KCNH3, CFAP45, TSPEAR, FADS6, PSG9, PLXNC1, DTYMK, TGFB1I1, SPDYE12, KRTAP13-4, C2CD4B, FAM228A, RSPH1,
PTGER1, SPATA31C1, SLC25A41, SLC37A2, OCM, B3GNT3, ZG16B, EIF2B3, BEX2, ZNF705A, PIERCE2, AJM1, TANK, GSTA1, RNASE7, TPD52L1, CFB, GGT1, GRHL3, LOC124902436, ARL6, SPDYE11, ASPNAT, CD22, LRRC28,
WNT11, KCNIP2, SDC1, MXRA5, CREG1, HEATR9, SELPLG, H3-5, DRC3, MEF2A, NPAP1, DNAJC5G, HAO2, PTGS1, CSTF2T, CLUL1, TSKS, CBY2, TRIL, MYOM3, ASS1, ACP4, DRC7, OTP, RANBP3L,
OR56A3, CD52, CSTA, PRSS16, FCER1G, OR10AG1, SHE, MSX2, CHRFAM7A, ADGRA1, FBN2, PICALM, TESPA1, LAMTOR2, FAM90A1, HCRTR1, SCN7A, CDH3, CSAG3, ANKDD1A, H2BC12, GLYATL3, C9, VSTM1, HMGB4,
WFDC6, TBX20, PARP3, ITK, DOK7, BRINP2, CXCL1, CCDC70, SRD5A2, ACKR2, CAMK2B, SLC6A13, RALGPS1, NUP188, TSFM, ABCB11, TMEM245, TMEM275, OPLAH, GMNC, MRPL43, SPINK6, AIFM3, ELAPOR2, FNTB,
TAS2R46, ZNF148, SMIM22, MED24, CHI3L2, POU3F2, SPMAP2L, C5AR2, OR10A3, BEST3, FAM177B, DIO1, SUPT4H1, SCT, PCDHGA12, SLITRK1, CR2, TTC9B, BEX5, SMIM36, SCN10A, ABCA8, MS4A15, UCP1, DNAH8,
UBE2L3, SLC45A2, HORMAD2, CD200R1L, NUDT13, SPOCK2, USP26, CRACDL, NDST1, ELOVL7, NR1H4, KLHL1, TBC1D32, NDUFAB1, HTR2A, ZC3H11B, TPD52L2, GPRC6A, ITGB3, IGFL4, NKPD1, LETM2, NGB, HSPB6, CATIP,
PMP2, GPRC5A, CLRN2, ALLC, ASB12, GOLGA8T, RBM24, EBF3, TCF24, TMEM235, CLNK, CUL5, MLH1, PNLDC1, GPR35, SELL, DES, ZFP64, TMEM82, IGIP, PRMT2, WTIP, S100Z, AKNAD1, LMAN1L,
CDK5R2, FAM131C, CATSPERQ, LY6G5C, EXTL2, PEX19, OR8A1, PNMA6F, CLEC18A, H3C3, FGF21, LRRTM1, GRM2, HBZ, RGL4, FER1L6, OR2AG1, PRM1, COMMD1, PSG3, LRRC57, DYNAP, APMAP, PCDHGB5, AGXT2,
CD300LF
